# INCENP

Organism: Homo sapiens
Source: CM4AI KOLF21J CRISPRi Gene Perturbation Atlas, Harmonizome

Up-regulated genes (548):
DOP1A, ADAMTS8, PPIP5K1, VASN, PPP2R5E, MT2A, TMIGD1, ABTB2, CNPPD1, ZNF473, GALNT8, CALN1, DNAJC12, AGMAT, M1AP, PCNP, ARTN, ATP2A1, UBE3B, LARS1, CABYR, APBA1, RTL8B, SLC10A3, DGKE,
BAG3, ANKRD45, ZNF664, ZNF660-ZNF197, YPEL2, MEMO1, ARHGEF37, PARP3, DZIP1L, DBP, DNAH3, BARX1, SEMA6C, JMJD6, DGKA, CASP2, CCDC85A, AMDHD1, C7orf25, EIF1AD, RNF149, MESP2, C3orf80, PCDHB4, CCDC160,
FLRT1, WTIP, CLEC4C, ABHD3, TC2N, CCDC107, TBC1D19, SLC38A1, PAH, APCDD1, TOR1AIP1, ACVR1B, TOB1, SLC5A4, EYS, PRKAB1, CHAC1, ACVR2A, PSTPIP2, NSUN6, SPRYD3, FAM193B, ZNF883, TRAPPC14, C16orf86,
PYDC1, INPP4A, PDCL2, DYRK3, SLC2A4RG, ZNF154, SPATA18, CEP170B, HLCS, HAP1, RND1, PYGM, TIPE1, ACO1, CRYM, TMEM201, FAM86B1, PPARGC1A, C10orf90, USP27X, TCHP, REEP2, EBAG9, ZBED1, GPR18,
RNF150, SLC52A2, ZNF816, RAD21L1, SLITRK5, CFAP96, MEX3D, ARHGEF33, MARS2, H1-8, EPOR, KITLG, TRMU, P4HTM, SCD5, FDXACB1, KREMEN1, EME1, TWIST2, CACNG3, R3HCC1, CHRNA4, NPIPB8, SLC38A2, CTDP1,
RASA3, NFATC1, CHST5, SCARA3, NUAK2, VMA22, FKBPL, H2BC7, GATM, DLL1, U2AF1L4, NBPF15, SUGP1, MAFF, ANP32B, P2RY8, KIF5A, CEBPD, ZNF879, ANKRD29, ARHGEF40, SPDYA, IQCE, ACBD7, CGREF1,
PRSS35, RHBDL3, DOP1B, SLBP, PXMP2, RUNDC1, SLC10A4, C5orf34, SLC16A2, F10, KCNC4, C2orf76, PTPRE, S1PR5, GUCA1A, MGAT4A, RASSF5, PRDM6, WRAP53, SMTNL2, DORIP1, NDUFV2, RASGRF1, TTYH2, INTS14,
TAC3, DCK, LMNTD2, WRNIP1, PSMB8, STOX1, ALOX5, BBLN, SLC44A4, NPHP1, MVB12B, CCDC39, FA2H, ENO4, CHL1, SWSAP1, EXOC3, FAT4, EFCAB5, BICC1, PGBD2, CALCRL, CHST13, CD247, SYT11,
ELOVL4, MREG, RAPGEF3, PYROXD2, SOBP, ROGDI, RAB32, MAP2, TLCD5, KLF9, CHTF18, SETD1B, TRPC3, CCDC148, PDE4A, CAPN2, GRK5, ZNF414, FAM81A, FOXO6, MMS19, ALDH1L1, RNF103, SMARCC2, ZBTB20,
C16orf96, H1-4, LGALS3, ZNF26, ACOT6, COLEC12, PEX19, CCDC80, RGS7BP, EXTL3, RHOBTB2, OSER1, PARVG, NDUFAF2, SLC26A5, ZNF667, NDUFA5, PHETA1, KCTD12, MOXD1, UBALD1, ZFPM1, MCUB, ALDH7A1, KCNMB3,
CENPT, C1orf216, PRTN3, DYNLL1, H4C5, IL11RA, XPA, ZNF610, SMYD2, BNIP3, CAAP1, POPDC1, PEX16, ZCWPW2, PHKA1, NMNAT3, DCC, GALK2, NCKAP5L, NXNL2, LRP10, NBPF20, ADAM15, CFAP69, FHDC1,
IFNAR1, NPIPB4, MYOZ3, NPL, PIGL, CDON, LRG1, DUSP13B, SLC38A4, TFB2M, TRPV4, SH2D4B, KIF17, TRAPPC6B, NR2C2AP, HGF, HDGF, PLEKHG6, SLC16A1, CD72, GTF2A1L, PRKCD, POLR3D, ODAD2, IDNK,
CDYL2, CALCB, B3GLCT, YAE1, CLP1, SLC15A3, GLI4, ADGRG5, MRAP, EXOSC9, ATP8B3, KLHL21, TEN1, DBX2, DNTTIP2, ZFP92, TPT1, TMEM145, MTM1, AREL1, RINT1, DPY30, ABCG1, CRIM1, CIAO3,
GALNT6, CCDC92B, NSUN5, MXD3, GDPD3, SCN1B, DNAH2, TMEM238L, SCYL3, ZFP41, VSTM2L, KLHL42, CNTD1, RTF2, CPNE5, SEMA3C, ZNF766, VSIG1, ZNF649, AXIN2, GHR, MLPH, DMPK, PSMB9, RGS16,
UTP25, UNC80, TMEM61, DNAJB2, C8orf88, IGSF10, TUBB4A, USP16, THNSL1, SLC35D1, ITCH, KCNH2, ALDOA, ZNF79, ZNF641, URM1, OGG1, MT1G, NR4A2, SRRM2, SUMO4, WFDC10B, ENPEP, CFAP91, FGFBP3,
TMEM18, TTC21A, SCAF1, SLCO1B1, YBX2, HNRNPF, SHC3, CLN6, KBTBD4, WIZ, PRMT2, APBB1IP, PHF1, CSTF2, TRIM45, PNMA3, C1orf210, TMEM54, SAMD13, FHIP2B, ZNF764, PRSS50, RUNX3, SLC15A5, GTF3C4,
WNT3, GPR82, ETV5, LMTK3, ODF2, DOLPP1, MBD1, PI4K2A, ADCYAP1R1, ZC3H11C, RERGL, KCTD18, C1orf202, SYVN1, TAF6L, IL17D, KIAA1217, REXO5, FMO3, MEGF9, SLC35B4, PEX12, CHRDL1, KIRREL3, TPGS1,
AGL, RGL1, RNF166, VMA12, RFX4, CFAP161, ADAP2, CD47, ENPP2, NBPF26, TMBIM1, EMC4, IL12A, LEPROTL1, ALX1, PM20D1, PIGH, AARS2, THRA, ZNF7, ANKRD36C, ELMOD1, RRP1B, TMEM229A, CD37,
EVA1C, H3C7, SLC5A1, TRPC1, GLUD2, RIT2, SCARA5, SLC2A10, DSE, GORASP1, HINT3, LIN37, TMEM216, EPHB3, SYT15B, LIPE, MOCS2, PPP1R13B, SYTL4, PPP1R17, IMPDH1, TMEM38B, H4C9, NAA20, SP110,
CHRNE, SPNS2, BTN3A2, TRIM17, DKKL1, DIRAS1, JAK3, TGFBRAP1, NALCN, METTL18, PRKD2, APOBEC3B, TEX264, USP49, SLC29A4, PIGM, SPIN3, ATP2A3, ZNF777, SP140, EFNB1, TOM1L2, HSPA1B, KCTD11, CARD19,
TBC1D9, CCDC83, ASMT, RIOK3, ACBD4, FAM181B, ADAMTS20, HIP1R, ASPN, ST3GAL4, SNX19, TMEM129, LRRC37A, BIRC5, GPR135, GPX7, SPATA2L, EIF2A, ST8SIA6, MMP14, IKZF5, LRRC34, GSTK1, CYP11A1, PRRT1,
ZNF672, TMED4, ATAD3C, TBCCD1, RASD2, CCDC71, SLC22A5, ZNF510, BMF, SLC39A13, MORC3, GPR162, PANK1, CALHM2, KBTBD2, LZTS1, ESRRB, SLC38A7, MT1A, PDGFRA, TMEM74B, ZNF296, IL32
